# IPI-145

Organism: Homo sapiens
Source: Enrichr library LINCS L1000 Chem Pert Consensus Sigs
Set type: genes differentially expressed after treatment with a drug or compound
Resource: https://maayanlab.cloud/sigcom-lincs/#/Download

Up-regulated or higher (242):
A2M, ADA2, ADCY9, ADGRL2, ADH1B, ADNP, AFF1, AGTR1, AHCYL1, AKAP9, ALB, ANGPT1, AQP1, ARHGEF6, ASPM, ASXL2, ATP1A2, ATP8A1, ATRX, AUH, AZU1, BEX1, BICRAL, BPTF, BRD8,
BST2, C1GALT1C1, C2CD5, CALML3, CANX, CASD1, CCDC88A, CD93, CDC20, CDK19, CDK2, CDK5RAP3, CDO1, CEACAM1, CELSR2, CENPE, CENPF, CHRDL1, CLEC2B, CLPX, CNTRL, COCH, COL1A2, COL4A5, COQ8A,
CPNE1, CREBBP, CTSG, CXCR4, DCAF8, DCN, DDR2, DDX17, DLK1, DMD, DMTF1, DPYD, DSG3, EIF1AY, ELMO1, ENTPD4, EZH1, FABP4, FAM193A, FAM8A1, FGB, FLT3, FMOD, FMR1, FN1,
FNBP4, FOCAD, FOXO4, FUBP1, GAB2, GABRE, GAS1, GIMAP4, GOLGA8A, GOLPH3L, GPATCH8, GPER1, GRIA2, GRK5, HBP1, HDAC6, HNRNPH2, HOPX, HSD17B11, HSPB8, ID4, IFI27, IGBP1, IGFBP6, IKBKB,
INPP5E, IRF9, IST1, JCHAIN, KANK1, KDM3B, KDM5D, KIF1B, KIF20A, KLHDC2, KYNU, LANCL1, LGALS3BP, LMO3, LONP2, LRIG1, LUC7L3, LUM, LYST, MAP3K4, MARF1, MBNL2, MED12, MEIS1, METTL9,
MGP, MIS18BP1, MN1, MPPED2, MTF2, MXI1, MYB, NAV2, NBR1, NCOA2, NCOA3, NFASC, NKTR, NOP53, NOVA1, NPIPA1, NR2F1, NTRK2, NUSAP1, OGT, OLFM1, OXA1L, OXTR, PAN2, PBX1,
PCMTD2, PELI2, PHF21A, PHIP, PIEZO2, PILRB, PIP4K2B, PLAC8, PLCB4, PMEL, PNISR, PNMA2, PNN, PODXL, POGZ, POSTN, PRDX2, PRMT2, PSRC1, PTGIS, PTN, PTTG1, RALB, RALBP1, RBM34,
RERE, RETREG2, RFX5, RGS5, RNF44, RPS4Y1, S100A7, SALL2, SAMD9, SAP30, SEC14L1, SELENOP, SERPINB2, SERPINB3, SERPINB4, SETBP1, SFRP1, SLC16A6, SLC24A3, SLC35E2B, SLC38A10, SMAD3, SNX1, SOX11, SPRR1A,
SPRR2B, SRSF1, SRSF5, ST6GAL1, STC2, SYF2, TARDBP, TF, TFF1, TFF3, THBS4, TIA1, TLE4, TM4SF1, TMEM100, TMPRSS11D, TNFRSF21, TNS3, TOP2B, TPP1, TPX2, TRIB1, TRPS1, TRRAP, TSPAN7,
TTC3, UBE3B, UPF3A, USP21, USP48, WDR19, WDR6, WT1, XBP1, XPO7, ZC3H11A, ZC3H4, ZEB2, ZFYVE26, ZIC1, ZMIZ1, ZMYM3

Down-regulated or lower (244):
ABHD11, ACSL1, ACTN1, ADAM9, AKIRIN1, ALCAM, AMIGO2, AP1S1, APOC1, AQP9, ARPC1B, ASMTL, ASNS, ATF3, ATF5, ATG101, BAD, BATF3, BAX, BCL2A1, BCL3, BEX3, BIRC3, BPHL, BTBD1,
BUD23, CCL20, CCND3, CD1C, CD83, CDC25A, CDCP1, CDK2AP2, CDK5R1, CDKN1A, CDR2L, CEBPG, CEMIP, CFLAR, CHAC1, CHFR, CKAP4, CLDN3, CLDN4, CLEC11A, CLIC1, CMC2, COL6A2, COMP, CORO1A,
COTL1, CRIP1, CRK, CSTA, CTSH, CXCL1, CXCL3, CXCL5, CXCL8, CYB5R2, DDIT4, DEGS1, DKK1, DLX2, DNAJC6, DRAP1, DUSP2, DYRK3, EDN1, EGR1, ELOVL5, EMP3, ENPP2, EPS8, EXPH5,
F2RL1, FADS2, FADS3, FAM171A1, FBXW7, FERMT2, FEZ1, FHL2, FOS, FPGS, FPR1, FSCN1, FTH1, FXYD2, G0S2, GADD45B, GALNT6, GDF15, GEM, GLO1, GNG10, GRB7, GREM1, GSAP, GUK1,
HCK, HERPUD1, HIVEP2, HPRT1, HSD17B12, HSPB1, HSPH1, HTRA1, ICA1, ID2, ID3, IDH2, IER3, IER5, IFT57, INHBA, IPO13, ISG20L2, JUN, JUNB, KLF6, KRT81, LCN2, LITAF, LST1,
LTB, LTBP3, LYN, MAGEB2, MFAP3L, MLF1, MMP1, MMP12, MMP9, MORC4, MSMO1, MSX1, NAMPT, NAT1, NELL1, NFKBIA, NFKBIE, NIP7, NKX3-1, NPM3, NT5E, NUAK1, NUDT4, NUP58, NUPR1,
NXN, ODC1, OSBPL8, P4HA1, PAK1IP1, PAQR3, PDGFA, PDLIM4, PDZD8, PEA15, PHYH, PIR, PITPNC1, PLAU, PLBD1, PLEK2, PMAIP1, PRKCQ, PRPF4, PRPS2, PSAT1, PSPH, PTGES, PTK2, PTPN6,
PXDC1, PXN, QPCT, RAB11FIP1, RAB15, RAB21, RAB7A, RAI14, RAMP1, RAP1B, RBM3, RCN1, REG1A, REG1B, REL, RELB, RFC2, RGS10, RGS2, RHOB, RRP15, RTN4, RXYLT1, S100A10, S100A8,
SAT1, SCML1, SDC1, SDC4, SDF2L1, SELENOW, SERPINE2, SERPINI1, SGK1, SGPP1, SKAP2, SLC12A2, SLC39A8, SLC7A11, SMARCD2, SOD2, SPINT2, SPON2, SPRY4, SQOR, STK17A, STK39, SYNGR2, TAGLN2, TCEAL9,
TDG, TESC, TFRC, TGFA, TGFBI, TNFAIP3, TNFAIP8, TNFRSF12A, TNFSF9, TPM4, TUBB2A, TUFT1, UBE2S, VCAM1, VDR, WSB2, ZFP36L1, ZW10, ZYX
